Gene set: Bisacodyl-1750 mg/kg in CMC-Rat-Intestine-3d
Species: Rattus norvegicus
Database: Enrichr library DrugMatrix
Set type: genes differentially expressed in rat or human cells and tissues after a compound
Resource: https://ntp.niehs.nih.gov/drugmatrix/

Up-regulated or higher (308):
Oasl, Rps5, Cpb1, Rpl32, Slc13a2, Asns, Spcs3, Hsd17b2, Mrps5, Rack1, Frk, Nme2, Fkbp5, Ahcy, Klf4, Coa5, Eef1g, Ctss, Ankrd9, Helz2, Cnn1, H2ax, Eps8l2, Smad5, Cldn7,
Mdh2, Yars1, Cert1, Septin2, Ndufa3, Ctsc, Hspa8, Serp1, St14, Cpt1a, Slc3a2, Cuta, Fam120a, Pabir1, Eci3, Rab5if, Dynll1, Ak3, Eif3g, Ptgr1, Prdx1, Ndufa10l1, Lamp1, Psma4, Amy2-ps2,
Ttn, Atad1, Ripk3, Bsg, Chgb, Pdcd6, Slc12a7, Rps15, Slc4a4, Ccdc47, Acsl5, Tuba1b, Tardbp, Hsd17b12, Fut8, Usp18, Psat1, Gpx2, Tpsb2, Ssr2, ELA2, Plpp2, Cmtr1, Slc19a1, Agpat2,
Mag, Ethe1, Mrpl17, Dusp2, Slc7a9, Grn, Samm50, Ywhah, Slc15a1, Oas1k, Mif, Mfsd2a, Srm, Pdia3, Sod2, Slc25a3, Vdac2, S100a9, Prr13, Ndufb10, Ca2, Nherf1, Pld2, Cpt2, Atp1b1,
Rrbp1, Lcn2, Ube2l6, Tnf, Ppp3r1, Rps11, Muc13, Adh1c, Wbp2, Copb2, Tmem176a, Gda, Akr1a1, Pts, Ybx1, Ywhag, Msmo1, Mcrip2, Trpv6, Ldha, Ttc1, Slc2a2, Prodh1, Slc9a3, Hmgcr,
Acadm, Tspan8, Tagln, Npm1, Ceacam3, Rrp7a, Eif4e2, Gp2, Herpud1, Xdh, Cs, Canx, Apobec1, Tff1, Cela1, Rraga, Tmbim6, Slc6a8, Isyna1, Nupr1, Ifngr1, Serping1, Uqcrh, Anpep, Id1,
Akr7a3, Hmgb2, Atp5f1c, Nlgn2, Stat2, Tap1, Camk2b, Srsf5, Heph, Tpm4, Hmga2, Rassf4, C2, Ppp2ca, Jup, Mgp, Lrpprc, Ndufs7, Atp5f1a, Dapk1, Sars1, Hspa5, Hnrnpf, Vps51, Psph,
Sc5d, Cpa1, Pgam1, Ddx39a, Nr1h4, Acy1, Hpgd, Myo5b, Ewsr1, Farsb, C1qb, Rmdn3, Clic5, Psma6, Gnai3, Pmm2, Hmgn1, Il18, Itgb4, B3gnt7, Scamp2, Dgat1, Atp2b1, Cfi, Gars1,
Minpp1, Timm23, Ghdc, Ubqln4, Tubb4b, Akr1b15, Atp5mc1, RGD1565157, Capn15, Sult2b1, Slc40a1, C20h6orf136, Ubqln1, Gpnmb, Spats2l, Ndufa5, Psme2, Rsad2, Nedd4, Cdr2, Tmed10, Fh, Tars1, Ctrl, Papss2,
Mocs1, Zg16, Psmd2, Irf7, Tnfsf12, Eif4a1, Plac8, Tatdn2, Clps, Sdf2l1, Pla2g1b, Ggh, C1qbp, Mrps9, Hmox1, Ugdh, Cdh17, Lgals3bp, Gstt3, Nipsnap3a, S100g, Cldn3, Slc44a4, Psmb3, Usp2,
Gldc, Sdcbp, Tff3, Cideb, Ctsz, Dnajc3, Muc17, Tmed9, Foxa3, Cotl1, LOC120101643, Eif2s1, Uqcrc2, Mavs, Rpl10a, Serpini2, Tmem97, Kcna2, Pttg1ip, Rpl29, Ucp2, Cipc, Slc3a1, Tomm22, Src,
Prkg2, Tpt1, Etf1, Atp5f1d, Shmt2, Swi5, Mogs, Ada, Bst1, Mrps14, Arid2, Rpl10, Atad3a, Cycs, Prelid1, Rab11a, Acta2, Adra1b, Mal2, Tubb5, Idh3a, Stat3, Enpp3, Idi1, Eif4ebp1,
Cox5a, Slc5a1, Psmb9, Sycn, Eef2, Lamtor1, Rpia, Aph1a

Down-regulated or lower (292):
Aadac, Aamdc, Abhd14b, Acaa1b, Acaa2, Acsl3, Actl6a, Adnp2, Adora3, Auh, Akr1c14, Aldh18a1, Aldh3a2, Ankrd10, Ankrd13c, Anp32e, Anxa1, Ap1s2, Apoa1, Arf5, Arl2bp, Arl6ip5, Arpc1a, Atp5mc3, Atp5po,
Atp6ap2, Atp6v0b, Babam2, Bcas1, Bet1, Bkgd, Bmal1, Bri3, Brox, Btbd1, Btf3, C18h18orf32, C1galt1c1, C1qa, Calm2, Calml4, Camk1, Camk2n1, Cav1, Cavin2, Ccl5, Ccni, Cd36, Cd74, Cdc50a,
Cdc50b, Cdhr5, Cdipt, Cept1, Cggbp1, Cgref1, Churc1, Cib1, Cisd1, Clns1a, Clpx, Cmpk1, Cnih4, Cnn3, Cnppd1, Col6a3, Comt, Cope, Cops4, Cox7b, Crb3, Csrp1, Cubn, Cul3, Cxcl12,
Cyb5b, Cyp17a1, Cyp1a1, Cyp3a18, Dcn, Ddx27, Dhrs11, Dnajc15, Dnase1l3, Dnpep, Dram2, Dsp, Dstn, Eef1b2, Egln1, Eif5, Enpep, Ephx2, Erlin1, Espn, Fabp1, Fabp2, Fbxl3, Fhl1, Fhl2,
Flna, Fth1, Fuom, Furin, G3bp2, Glod5, Gnb1, Gsta2, Gstp1, Guk1, Hacd2, Hadh, Hnrnpm, Hopx, Hrg, Hsbp1, Hsd17b6, Hspe1, Igfbp3, Igfbp5, Itm2c, Khk, Klc4, Pnp, Kmt5a,
Lad1, Ldhal1, Lgals2, LOC100910973, LOC366772, LOC685548, Lsm5, Ltap1, Ltbp4, Lyz2, Macrod1, Maf1, Manbal, Maob, Map4k3, Mat2b, Mgst1, Mpc1, Mrfap1, Mrpl15, Mrpl28, Mrpl53, Mrpl9, Mrps12, Mrps23,
Mrps24, Mrps33, Mrps7, Ms4a7, Msl1, Mtarc2, Muc2, Myh11, Myh9, Nap1l4, Naxd, Ndfip1, Ndrg1, Ndufb11, Nfe2l2, Nid2, Nomo1, Nubp1, P4hb, Pacc1, Pbld1, Pck1, Pcolce, Pdcd6ip, Pdlim1,
Pdlim3, Pfdn1, Pfdn5, Pgcka1, Phb2, Pigr, Pitpnb, Pkig, Plcg1, Plekhf1, Plin3, Plpbp, Pmp22, Pmpca, Pop5, Postn, Ppa1, Prap1, Psma5, Psmb10, Psmb7, Ptpa, Pycard, Ramp1, Rbis,
Retsat, RGD1561181, Rhoc, Rnase4, Rnf128, Rnf7, Rnh1, Rnpep, Rpl12, Rpl6, Rpp14, Rps17, Rps19, Rps3a, Rps6, Rps8, Rpsa, RT1-Da, RT1-DMb, Rtcb, S100a16, Sar1b, Scarb1, Scn7a, Sdhb,
Selenof, Selenop, Selenow, Sephs2, Sesn1, Sh3bgrl3, Slc12a2, Slc25a36, Slc35b3, Slc39a8, Slc46a1, Slco2b1, Smim14, Snx3, Sparc, Sparcl1, Stap2, Stk10, Stt3b, Sub1, Sypl1, Tacr1, Tagln2, Tbca, Tceal9,
Tes, Tfg, Timm10, Tm4sf4, Tmed7, Tmem14c, Tmem183a, Tmem205, Tmem252, Tmem256, Tmem50a, Tmem86a, Tmlhe, Tmpo, Tnc, Tpm2, Tppp3, Tprg1l, Tsku, Tspan3, Txn1, Txndc12, Txndc15, Txnip, Tyrobp,
Ube2b, Ubl3, UGT1A6, Ugt2b15, Urod, Use1, Vim, Vmp1, Vps36, Vps72, Wdr13, Wtap, Ypel3, Zfand6, Zfp36l1, Zfp36l2, Zfp707l1
